Set: Comprehensive Specifying Lactogenic Like GSE107419 1
Species: Mus musculus
Database: Enrichr library RNAseq Automatic GEO Signatures Mouse
Study: GSE107419
Set type: genes differentially expressed between conditions of a GEO RNA-seq study

Up-regulated or higher (250):
Zscan4a, Mkrn1, Sox2, Slc38a4, Golm1, Klf2, Igf2bp3, Myo1f, Parvb, Zfp42, Etv5, Nfatc2ip, Ntn1, Apoe, Nova2, Tex11, Cand2, Klf15, Sipa1l2, Aen, Nat8l, C77370, Cobl, Mageb16, Nptx2,
Trim28, Igf2bp2, Tle4, Jade1, Ddx43, Shisa7, Triml1, Pam16l, Bex1, Slc7a3, Atmin, AA414768, Rps7, Raver2, Mreg, Dnmt3l, Fkbp6, Sesn2, Plekhf2, Tmem45a, Rps4l, Gsta4, Rbpms, Cripto, Atp1b1,
Bend4, Alyreffm13, L1td1, Tcl1, Bex4, 2210409E12Rik, Ecel1, Spry4, Ankrd33b, Bex2, Rps18, Nid2, Rpl26, Eras, Cxxc5, Gstp2, Kcnk5, H2-M5, Alyreffm14, Zfp105, Manba, Rps2, Fgf3, Lama1, Slc2a3,
Tmem72, Gm8038, BC002163, Zic3, Igf2bp1, Gm7666, Vegfc, Fsd1, Ptch2, Gli2, Arid3b, Lrriq4, Rif1, Eddm13, Slc28a1, Sall3, Pmm1, Polr2a, Cacna1a, Ubb-ps, Myh13, Tfcp2l1, Prr23a3, Nodal, Rbm38,
Pecam1, Inpp5d, Atp2a3, Ranbp17, St6galnac3, Akap12, Dlgap3, B4galt6, Eed, Rpl10l, Ly75, Gm8203, Dhtkd1, Syt9, Tbx3, Rbmxl2, Ftl1-ps1, Tmem64, Pnma6e, Apobec2, Nr0b1, Rpp25, Cecr2, Arid5b, Cabp1,
Gm6394, Tcof1, Epop, Zfp518b, Dnmt3b, Tpm3, Ass1, Ccng1, Tigar, Pou5f1, Zic2, Ncoa4-ps, Trim6, Lamc1, Glul, Renbp, Asns, Mapk8ip2, Aard, Sall4, Mybl2, Cth, Gm10167, Rps6-ps4, Kat6b,
Ppfia4, Naa11, Txnip, Acp7, Adam23, Aldh4a1, Cbx7, Otx2, Adad2, Hmga1b, Aoah, Slc19a2, Epha2, Trim71, Ogdhl, Pim3, TMEM28, Bdh2, Apoc1, Alpk3, Eif2s3y, Gpx7, Hnf4a, Eng, Gm10443,
1700013H16Rik, Eda2r, Psrc1, Tyro3, Prdm14, Septin1, Nanog, Lrrn2, Kifc1, B3gnt5, Fgf4, Klf5, Dppa5a, Rpl34-ps1, Gap43, Syk, Ttc7b, Tet1, Jarid2, Dpys, Mov10l1, Msh6, Zfp264, 5830417I10Rik, Bcat1,
Utf1, D1Pas1, Chchd10, Bin2, Pgc, Tacc1, Msi1, Zscan10, Chga, Map10, Ctbp2, Cdx1, Got1l1, 2410137M14Rik, Cacng7, Mageh1, Amph, Jam2, Tdh, Ddx3y, Tceal8, Laptm5, Ripk3, Cdyl2, Trp53inp1,
Tdrd9, Pitpnc1, Esrrb, Rinl, Sult4a1, Amt, Itpk1, Adgre5, Lrp3, Grik3, Mymx, Arxes1, Rpl35rt, Gm15427, Epha4, Hoxd13, Fzd5, Triml2, Ticrr, Nynrin, Mcf2, Nos1, Tdgf1-ps1, Mtf2, Rbpms2

Down-regulated or lower (250):
2900026A02Rik, Acadl, Acan, Acat1, Acot1, Acsl3, Acsl5, Actg1, Anapc11, Anxa5, Anxa6, Anxa8, Aqp5, Arg1, Arhgdia, Arhgef5, Atp6v0a4, Atp6v1c2, B4galnt1, Baiap2, Barx2, Bbox1, Bhlhe40, Bnip3, Bnip3l,
Brinp3, Bst1, Btbd3, Casp1, Ccng2, Ccni, Cd200, Cdkn2a, Cebpd, Celsr2, Chd3, Chdh, Cimap1c, Cited4, Cldn23, Cldn3, Clec12a, Clmn, Cnmd, Cnot6, Col11a1, Col11a2, Col17a1, Col2a1, Col9a1,
Col9a3, Cp, Cracr2b, Crip1, Crlf1, Cst3, Cxadr, Dbi, Dcun1d5, Ddit4, Depp1, Dock8, Dsg3, Dsp, Emp1, Emp2, Enpp1, Epb41l4b, Epha1, Epn3, Erg, Espn, Esrp2, F11r, Fabp5,
Fam162a, Fat2, Fbxo32, Fgfrl1, Fibin, Fmod, Fos, Foxp1, Fxyd3, Fzd6, Gadd45b, Gm10240, Gm13370, GM15662, Gm15772, Gm4735, Gm6166, Gpx2, Grb14, Gzmc, H2-T23, Has2, Hey1, Higd1a, Hp,
Hr, Hspa1b, Id2, Ifit1, Igfbp3, Igfbp5, Il17b, Irf6, Itgb1, Itgb4, Itm2b, Jag2, Junb, Kcnk1, Krt14, Krt17, Krt5, Krt6b, Krt90, Lad1, Lamb3, Lars2, Lcn2, Ldha, Lfng,
Lgals7, Lgalsl, Lipk, Lman1l, Lpcat2, Lrrc45, Ly6d, Ly6e, Macc1, Mafb, Mal, Mcam, Mcrip1, Mfsd6, Mgam, Mgp, Moxd1, Mpzl1, Mxd4, Ndrg1, Nectin4, Nedd9, Nfkbiz, Nipal2, Nkd2,
Nqo1, Nr2f6, Nrep, Ntng1, Nuak1, Osbpl3, Ost4, P4hb, Palmd, Pcyt2, Pdlim5, Peg3, Perp, Pgk1, Pkp1, Pkp3, Pla2g7, Plch2, Plxnb1, Pnrc1, Ppp1r1b, Prkar1a, Ptpru, Pttg1, Purb,
Rab15, Rab25, Raph1, Rdh10, Rhbdl3, Rhod, Rassf4, Zfp36, RP23-202K1.1, Rps13, Runx3, S100a10, S100a14, Sack1a, Sack1h, Scara5, Scarb2, Scd2, Scrg1, Sdc3, Sectm1b, Sem1, Sema3d, Sema6a, Serinc2,
Serinc5, Serpinb5, Serpinb6a, Sesn3, Sh3tc2, Sirt7, Slc25a10, Slc26a2, Slc44a2, Slc6a2, Snorc, Sntb1, Sod3, Sostdc1, Sox11, Sphk1, Spink5, Spink6, Spns2, Sptbn2, Srebf1, St6galnac2, Tacstd2, Tfap2b, Tgfa,
Tmed2, Tmsb4x, Tnfsf10, Tpm3-rs7, Tpm4, Trib2, Trim29, Trp63, Trpm4, Trps1, Trpv6, Txndc16, Ubl5, Ugp2, Unc13d, Vamp8, Vdr, Vwa1, Wfdc18, Wfdc2, Wnt7b, Wwp2, Xylt1, Zfp239, Zfp637
